# PIK3R6

Organism: Homo sapiens
Source: Enrichr library LINCS L1000 CRISPR KO Consensus Sigs
Set type: genes differentially expressed after knockdown, knockout, mutation or overexpression of the named gene
Resource: https://maayanlab.cloud/sigcom-lincs/#/Download

Up-regulated or higher (247):
ABAT ABLIM1 ACTG2 ADD3 ADGRG6 ADGRL4 ADIPOQ ADIPOR2 ADM AFP AGT AHSG ALB ALCAM AMIGO2 ANXA3 APOA1 APOA2 APOB APOC3 APOD APOH AQP3 AREG ARHGEF40
ARMCX3 ARNT2 ASPH AZGP1 BCAT1 BICC1 BTG1 C3 C4BPB CALR CCN3 CD302 CD36 CD40 CD72 CDKN1A CEBPA CEBPB CFD CGA CLEC2D COL11A1 COL15A1 COL4A5 CPE
CPNE1 CRISP3 CRP CSAD CTSA CX3CL1 CX3CR1 CYTL1 DDIT3 DDX21 DHRS2 DIO1 DKK1 DKK4 DLK1 DMD DNAJA3 DOCK9 DSP ELF5 EML4 EN1 EPB41L4B FABP4 FADS3
FAM13B FGG FKBP4 FNDC3A FOLR1 GABRE GABRP GAD1 GAREM1 GBP1 GBP2 GNAS GNG11 GOLGA8A GPC3 GRIA2 GSTA1 GSTM3 HBB HHEX HMGCS1 HMGCS2 HS2ST1 HSPA1A HSPA5
HYOU1 IGF2BP3 IGFBP1 IGFBP5 IL6 INHBB INHBE IRS1 KANK1 KRT14 KRT15 KRT17 KRT18 KRT23 KRT5 KRT7 KRT8 LEPROT LRP2 LRRC8D MAGEA3 MAGEA6 MAP3K7CL MCFD2 MET
MMP2 MOK MPPED2 MPZL2 MT1E MT1F MT1G MT1HL1 MT1M MT1X MYBL1 NAV2 NEU1 NIT1 NOTCH2 NOTCH2NLA NTRK2 OGN ORC1 OSBPL10 PAN2 PAX5 PDE2A PDE8B PDGFD
PDGFRA PDZRN3 PEG10 PEG3 PFKFB3 PHACTR2 PHLDA1 PIP PLA2G4A PLAGL1 PLEKHB1 PLOD2 PPARG PRAME PROM1 PRSS21 PSCA PTHLH PTPRG RAB29 RABEP2 RAPGEF4 RB1 RBP4 REEP1
RGL2 RGS13 RGS16 RHOBTB3 ROBO1 ROPN1B RTN2 RUNX1T1 S100A2 S100A4 SARAF SC5D SCGB1D2 SCGB2A1 SCGB2A2 SCML1 SCRG1 SCUBE2 SELE SERPINA1 SERPINA7 SERPINB2 SERPINB5 SERPINE2 SFRP1
SGCE SGK1 SH3GL2 SLC2A10 SLC38A1 SLC39A14 SLC39A6 SLPI SMARCA1 SNAI2 SORL1 SOX10 SOX9 SRPX STC2 STK10 SUPV3L1 SYCP2 SYNM TAC1 TACSTD2 TAF1D TF TGFBI TGFBR2
TGFBR3 TIMP1 TIMP4 TM4SF1 TMED5 TNFRSF10B TPBG TPD52L1 TPP1 TRIB3 TRPS1 TSC22D3 UGT2B28 VAMP1 VEGFC VTCN1 VTN YAP1 ZBTB35 ZNF395 ZNF512B ZNF83

Down-regulated or lower (245):
ACP5, ADA2, AFF1, AGR2, AHCYL2, AHNAK2, AIF1, AKAP12, AKR7A2, AKR7A3, ALDH2, ALDH3A1, ALDH3B1, AOC1, ARPP19, ATP10B, AZIN1, BAMBI, BHLHE41, BIRC5, BPHL, CA12, CAPG, CASP10, CCNF,
CCP110, CD177, CD1A, CD2, CD300A, CD48, CD8A, CDC45, CDCA4, CDH17, CEACAM5, CEACAM7, CELF2, CENPU, CETN2, CHP1, CKB, CLCA1, CLDN10, COPS2, COPZ2, CREB3L1, CRNN, CRYM, CTSH,
CXCL13, CYTIP, DAPK1, DDX3Y, DEFB1, DEFB4A, DEGS1, DHDDS, DHRS9, DLD, DNASE1L3, DNTT, DPEP1, DTL, DUSP5, EAF2, ECI2, EDEM1, EIF1AY, ELF3, ENO2, ENPP2, EPHB2, ERAP2, ESRP1,
FAR2, FASN, FBXW7, FCGR2C, FIS1, FUCA1, GALNT11, GALNT12, GINS2, GLTP, GNA14, GNPTAB, GPA33, GPNMB, GPR183, GSPT2, HMGB1, HMGB3, HNRNPL, HOPX, HSD17B8, HSPA2, IDH2, IER3IP1, IL13RA2,
IL2RG, INSM1, ITGA4, ITM2C, ITPK1, KDM5D, KRT1, KRT2, LAMP3, LAPTM5, LCN2, LCP2, LEFTY1, LGALS2, LGALS9, LIAS, LOXL1, LRRC23, LST1, LTBP1, LY6D, MALL, MAOA, MCM5, MCM6,
MCOLN1, MDK, MLF1, MLPH, MMP12, MOXD1, MPP1, MS4A6A, MUC13, MUC2, MUC4, MUC5B, MYB, MYCL, MYH10, MYO5C, MZB1, NFKBIE, NOTCH3, NPEPL1, NUDT11, NUTF2, NVL, PALLD, PCGF2,
PCNA, PDZK1IP1, PER2, PGC, PIM2, PINLYP, PIR, PLAC8, PLBD1, PLGRKT, PLN, POLE2, POLR1D, POU2AF1, PRDX4, PRIM1, PRKAR2B, PRKCB, PRKCQ, PRUNE2, PSIP1, PSMD13, PTGES, PTPRD, PWP1,
RAB11FIP1, RAMP1, RARRES1, RBM3, REG1A, REG1B, RETREG1, RFC2, RFK, RGS1, RGS10, RHCG, RHOB, RHOH, RNASE6, RNF144A, RPS4Y1, RPS6KA1, S100A7, SASH3, SATB2, SCNN1A, SELL, SEMA4D, SERPINB9,
SERPINF1, SFTPC, SH3GL3, SINHCAF, SIVA1, SLAMF7, SLC30A9, SLC39A8, SLC44A4, SMARCD2, SPINK5, SPON1, SRC, STAT3, STYXL1, SULT1B1, TBC1D8, TBCD, TCTA, TCTN2, TENT5C, TFDP2, TGM2, TKT, TMC5,
TMEM164, TMOD1, TNFAIP3, TNFRSF17, TNFSF13, TOR3A, TPM4, TPPP, TRIB2, TSPAN1, TSPAN8, TTF1, TUBA1A, TUBB2A, TXN, TYRO3, UBAC1, UCHL1, VWA5A, ZNF264
